# Futibatinib_SNU-1

Organism: Homo sapiens
Source: Harmonizome dataset Tahoe Therapeutics Tahoe 100M Perturbation Atlas
Set type: drug perturbation
Association: gene-drug perturbation associations by differential expression of gene following drug perturbation
Measurement: gene expression by RNA-seq

Futibatinib perturbation in SNU-1 cell line (Tahoe Therapeutics)

Increased expression (100):
RPS8, RPL37A, RPL23, RPS3, RPL9, RPS12, ENO2, RPL26, HSP90AA1, FTH1, RPLP1, GSE1, VIM, RPL31, HLA-A, RPL36, LOC102724023, INTS6, RPL13A, HSPB1, TMSB10, RPL37, RPS17, FER1L6, RPS6,
MT2A, S100A11, SMAD3, BRD4, RPL27, EEF1G, RPL30, UQCRB, NDRG1, FTL, PLCB1, HMGA1, PPDPF, PSD3, BCOR, MMP24OS, SEPTIN9, IGF2, ZBTB7A, FGFR2, UBAP2, AKAP12, FMNL2, ABTB2, SPRY4,
HERC4, RPL34, PLOD2, TIMP1, TMBIM1, PACS1, ARID5B, ITGA2, NFKB2, UNC13A, RPL35, ATN1, RPS27, GPRC5A, HMGA2, PABPN1, RPL18, TOMM7, KCNMA1, GLIS3, ITGA10, GLI3, FOXA2, MNT, INF2,
RPS14, CDH13, SIPA1L3, STC1, ELL2, HLA-B, CALM1, MYL12A, RPL11, RPL17-C18orf32, CD44, ADAMTS6, SMARCA4, IRS1, NALF1, ANKRD12, PRMT2, HDAC4, LMO7, PDE10A, GLI2, CEACAM5, MYO10, CAPN2, YWHAB

Decreased expression (100):
SCD, HSPA5, ADAM10, HSP90B1, TMSB4X, ERO1A, MINDY2, ITGB1, VCL, NFAT5, SSBP2, FLNB, NBEA, GOLGA4, PTMA, ECT2, B3GALT1, ZNF292, INPP4B, DLG1, PABPC1, RBMS3, CITED2, GAPDH, CAMKMT,
ZEB1, QKI, GARS1, HSPA9, JMJD1C, RTN4, TJP1, RBPJ, EGFR, EML4, SPATS2L, CDC73, DSCAM, PDE4D, TFG, PDE4B, DPYD, NF1, RBM39, KDM3A, ZCCHC7, STAT1, PDIA3, NUP58, PPP2R2A,
PARD3, TXNRD1, TNFRSF11B, SMNDC1, SLC38A2, NFIA, HSP90AB1, EZR, POTEF, RNF145, BIRC6, HDLBP, FBXO11, SOX6, NBAS, SBF2, TXNIP, EVI5, LUC7L2, ANK2, WAC, RHOA, CNOT6L, EXOC6B, CPED1,
ARID2, USP3, HDAC9, NCKAP1, S100A6, VPS13A, SEC31A, TBL1XR1, EIF4A2, PTBP2, ELOVL5, HNRNPA2B1, MATR3, LDHA, CENPF, MAP3K2, PDGFC, UBA6, EEF2, UBR5, CALR, IMMP2L, ANXA1, WDR43, CRIM1
